Gene list: BRD-K73418978_-666_HT29_6.0_h_10.0_um
Species: Homo sapiens
Database: Harmonizome dataset LINCS L1000 CMAP Signatures of Differentially Expressed Genes for Small Molecules
Set type: small molecule perturbation
Association: gene-small molecule associations by differential expression of gene following small molecule perturbation
Measurement: gene expression by L1000 assay

Increased expression (18):
- PRSS21 (serine protease 21)
- TRDV3 (T cell receptor delta variable 3)
- SELENOP (selenoprotein P)
- 1060P11.3
- RGS1 (regulator of G protein signaling 1)
- BTBD3 (BTB domain containing 3)
- LOC100505650
- C1QA (complement C1q A chain)
- IGL (immunoglobulin lambda locus)
- TRD (T cell receptor delta locus)
- MSMB (microseminoprotein beta)
- SERPING1 (serpin family G member 1)
- A2M (alpha-2-macroglobulin)
- SNX7 (sorting nexin 7)
- SLC6A8 (solute carrier family 6 member 8)
- OPN3 (opsin 3)
- ANPEP (alanyl aminopeptidase, membrane)
- CHMP4A (charged multivesicular body protein 4A)

Decreased expression (9):
ACTN1, ANXA3, DPYSL2, MGMT, NQO1, S100P, SH3YL1, TOB1, ZMYND8
